Organism: Homo sapiens
Source: Harmonizome dataset Tahoe Therapeutics Tahoe 100M Perturbation Atlas
Set type: drug perturbation
Association: gene-drug perturbation associations by differential expression of gene following drug perturbation
Measurement: gene expression by RNA-seq

Increased expression (100):
PLOD2, GBE1, INTS6, TLE4, VCL, SLIT2, ENO1, ZSWIM6, TENM3, DST, ATXN1, IMMP2L, RBMS3, MYH9, SDK1, ASPH, PLSCR1, IGFBP5, PDLIM5, ERBIN, PHACTR1, LPP, PARP14, SEMA5A, HIVEP2,
RIGI, STAT1, KDM4C, SMAD3, CALD1, PRELID2, NAV2, RAD51B, SAMD4A, FTH1, ZBTB20, ABTB2, PCLO, COL5A1, TRIO, ADAM32, FNIP1, EXT1, DNAH11, FHIT, AEBP2, FER, OAS3, RNF213, SEPTIN9,
RPL4, TNS3, SQSTM1, SP100, IFI44L, EIF4G2, BRIP1, EPC2, HDAC9, GALNT18, IGF1R, MYO1E, N4BP2L2, HERC4, SCAPER, KLF12, PPP1R15A, SPTAN1, PRKCA, FLNA, UBC, TUFT1, AGAP1, EXOC4, PTPRG,
LRMDA, FARP1, ZHX2, ASXL1, CASK, LHFPL6, TPM3, COL7A1, NABP1, NCOR2, UACA, MX1, SLC12A8, CRIM1, RBBP6, EIF2AK2, FAM219A, IPO9, DSCAM, NRXN3, CUX1, PFKFB3, TIMP2, ZNF804A, FBXO32

Decreased expression (100):
- SERPINE1 (serpin family E member 1)
- FTL (ferritin light chain)
- MT2A (metallothionein 2A)
- HSPA5 (heat shock protein family A (Hsp70) member 5)
- HSP90B1 (heat shock protein 90 beta family member 1)
- UGCG (UDP-glucose ceramide glucosyltransferase)
- HLA-B (major histocompatibility complex, class I, B)
- NAMPT (nicotinamide phosphoribosyltransferase)
- ATP13A3 (ATPase 13A3)
- MT1X (metallothionein 1X)
- UBA6 (ubiquitin like modifier activating enzyme 6)
- CD44 (CD44 molecule (IN blood group))
- DEK (DEK proto-oncogene)
- PTMA (prothymosin alpha)
- PABPC1 (poly(A) binding protein cytoplasmic 1)
- RPL35A (ribosomal protein L35a)
- ADM (adrenomedullin)
- ARFGEF2 (ARF guanine nucleotide exchange factor 2)
- TXNRD1 (thioredoxin reductase 1)
- BASP1 (brain abundant membrane attached signal protein 1)
- GAPDH (glyceraldehyde-3-phosphate dehydrogenase)
- GOLGA4 (golgin A4)
- B4GALT5 (beta-1,4-galactosyltransferase 5)
- TMSB4X (thymosin beta 4 X-linked)
- TMSB10 (thymosin beta 10)
- ZFP36L1 (ZFP36 like 1 zinc finger CCCH-type)
- CALR (calreticulin)
- VIM (vimentin)
- ARF4 (ARF GTPase 4)
- ANXA2 (annexin A2)
- JUN (Jun proto-oncogene, AP-1 transcription factor subunit)
- LMAN1 (lectin, mannose binding 1)
- KPNB1 (karyopherin subunit beta 1)
- B2M (beta-2-microglobulin)
- PDIA3 (protein disulfide isomerase family A member 3)
- COPB1 (coat protein complex I subunit beta 1)
- YWHAZ (tyrosine 3-monooxygenase/tryptophan 5-monooxygenase activation protein zeta)
- HIF1A (hypoxia inducible factor 1 subunit alpha)
- MARCKS (myristoylated alanine rich protein kinase C substrate)
- F3 (coagulation factor III, tissue factor)
- CXCL8 (C-X-C motif chemokine ligand 8)
- HSPD1 (heat shock protein family D (Hsp60) member 1)
- TUBB (tubulin beta class I)
- AKAP12 (A-kinase anchoring protein 12)
- NUP58 (nucleoporin 58)
- S100A6 (S100 calcium binding protein A6)
- FOSL1 (FOS like 1, AP-1 transcription factor subunit)
- PIK3C2A (phosphatidylinositol-4-phosphate 3-kinase catalytic subunit type 2 alpha)
- NOP58 (NOP58 ribonucleoprotein)
- SF3B2 (splicing factor 3b subunit 2)
- MARCHF6 (membrane associated ring-CH-type finger 6)
- PGK1 (phosphoglycerate kinase 1)
- TPD52 (tumor protein D52)
- ELL2 (elongation factor for RNA polymerase II 2)
- PFN1 (profilin 1)
- RLF (RLF zinc finger)
- UFM1 (ubiquitin fold modifier 1)
- SLC25A36 (solute carrier family 25 member 36)
- SEC61A1 (SEC61 translocon subunit alpha 1)
- USP3 (ubiquitin specific peptidase 3)
- RBM39 (RNA binding motif protein 39)
- HMGB1 (high mobility group box 1)
- BZW1 (basic leucine zipper and W2 domains 1)
- ERO1A (endoplasmic reticulum oxidoreductase 1 alpha)
- PPME1 (protein phosphatase methylesterase 1)
- NPEPPS (aminopeptidase puromycin sensitive)
- MAP4K5 (mitogen-activated protein kinase kinase kinase kinase 5)
- FAR1 (fatty acyl-CoA reductase 1)
- RAB6A (RAB6A, member RAS oncogene family)
- RPLP2 (ribosomal protein lateral stalk subunit P2)
- S100A10 (S100 calcium binding protein A10)
- RPL12 (ribosomal protein L12)
- RBPJ (recombination signal binding protein for immunoglobulin kappa J region)
- TPT1 (tumor protein, translationally-controlled 1)
- ARPC2 (actin related protein 2/3 complex subunit 2)
- POSTN (periostin)
- TFG (trafficking from ER to golgi regulator)
- ANKRD28 (ankyrin repeat domain 28)
- MPZL1 (myelin protein zero like 1)
- CANX (calnexin)
- NDRG1 (N-myc downstream regulated 1)
- PSMD2 (proteasome 26S subunit ubiquitin receptor, non-ATPase 2)
- MORF4L2 (mortality factor 4 like 2)
- CSE1L (chromosome segregation 1 like)
- MYL12B (myosin light chain 12B)
- KLF7 (KLF transcription factor 7)
- RBM25 (RNA binding motif protein 25)
- AFAP1 (actin filament associated protein 1)
- SEPTIN7 (septin 7)
- IER3 (immediate early response 3)
- YBX1 (Y-box binding protein 1)
- TOP2A (DNA topoisomerase II alpha)
- YWHAB (tyrosine 3-monooxygenase/tryptophan 5-monooxygenase activation protein beta)
- RAD21 (RAD21 cohesin complex component)
- GOLT1B (golgi transport 1B)
- RAI1 (retinoic acid induced 1)
- RPL35 (ribosomal protein L35)
- SRP54 (signal recognition particle 54)
- HMGB2 (high mobility group box 2)
- ANKRD10 (ankyrin repeat domain 10)

Gene set: Belumosudil (mesylate)_J82
Belumosudil (mesylate) perturbation in J82 cell line (Tahoe Therapeutics)
